Gene list: AA-03-QM41_0.1uM
Species: Homo sapiens
Database: Harmonizome dataset NIBR DRUG-seq U2OS MoA Box Gene Expression Profiles
Description: Dose=0.1uM, Angiogenesis Inhibitors;Inhibitors of Signal Transduction Pathways;IGF-1R Inhibitors targeting IGF1R (Novartis)
Set type: drug perturbation
Association: gene-drug perturbation associations by differential expression of gene following drug perturbation
Measurement: gene expression by RNA-seq

Increased expression (6):
BUD31, MYL6, RPL37A, FAU, MYL2, TUBB

Decreased expression (5):
SSH1, ZNF740, XTBD1, CHD8, NOL11
